CPC012 HA1E 6H-s1030-10.0
Homo sapiens, Enrichr library LINCS L1000 Chem Pert

Set type: genes differentially expressed after treatment with a drug or compound
Resource: https://clue.io/

Up-regulated or higher (192):
AAK1, ABCA3, ABRAXAS2, ACKR4, ADAMTS7, ADAMTS8, ADH5, AKR1C2, AKR1C3, ALCAM, ALMS1, ANXA11, AOX1, APAF1, APBA1, APBB2, APLNR, APOE, AR, ARHGAP28, ARID1A, ARIH1, ARL4C, ATP13A1, ATP5MG,
ATP6V0A2, ATP6V0E1, AURKA, B3GALT4, BABAM2, BAP1, BAX, BBIP1, BCL6, BIN3-IT1, BMP10, BNIP3, BRCA1, BTF3P11, C1orf35, C2CD2L, C5, C6orf120, C6orf62, CA12, CACNA1D, CALCRL, CAPRIN1, CBFB, CCDC144A,
CCKBR, CCNA1, CCND2, CCT8L2, CD164, CDH1, CDKL3, CDO1, CELSR3, CHMP4A, CHRDL1, CHRNA3, CLDN15, CMPK1, COBLL1, COCH, COL1A1, COPS7B, COPZ2, CRISP1, CTNNA1, CUL5, CYP1A2, CYP51A1, DBR1,
DCAF11, DCLK1, DCTN5, DDB2, DDX52, DHRS12, DHX30, DKC1, DMTN, DMWD, DNAH3, DNMT3L, DNTTIP2, DOCK2, DRD1, DSG2, DST, EDA, EIF2D, ELK1, ELP4, ENDOU, EPOR, ERG28, F7,
FBXL12, FBXO24, FBXO9, FERMT2, FOSL2, FOXC2, FRS2, FSHB, FZD1, GADD45A, GALNT3, GDF11, GHR, GINS3, GNAI3, GNB5, GOLGA1, GRK6, GRN, GUCY1B1, GUCY1B2, GULP1, HBS1L, HMBS, HMGXB4,
HMOX2, HNRNPL, HSPH1, HUS1, IDH3A, IFT74, IGSF3, IKBKE, ISOC1, ITGB4, ITSN1, KAT2B, KAZALD1, KIF15, KIF18B, KIR3DL1, KLHL26, LHFPL6, LRPAP1, MCOLN1, MELK, MIF, MLLT11, MTERF3, NABP2,
NALF2, NAXD, NOLC1, NOTCH1, NPEPL1, NRF1, NRG1, OPCML, P2RY14, P2RY2, PAGR1, PGM1, PLS1, PLXNA1, PPIB, PPP1R14B, PPP1R14D, PRKCQ, PROS1, PTPRC, RADX, RBCK1, REEP4, RELB, RETREG2,
RFPL2, RPA1, RREB1, SLC25A4, SPAG7, SPEN, TAF4, TAF7L, TCF20, TEDC2, TMEM97, TRIM2, UBE2C, VCAM1, VWA7, WASHC3, XK

Down-regulated or lower (111):
- AASDHPPT (aminoadipate-semialdehyde dehydrogenase-phosphopantetheinyl transferase)
- ACTR2 (actin related protein 2)
- ADH7 (alcohol dehydrogenase 7 (class IV), mu or sigma polypeptide)
- ADM (adrenomedullin)
- AICDA (activation induced cytidine deaminase)
- AIMP2 (aminoacyl tRNA synthetase complex interacting multifunctional protein 2)
- AKIRIN2-AS1
- AKTIP (AKT interacting protein)
- ALX3 (ALX homeobox 3)
- AMD1 (adenosylmethionine decarboxylase 1)
- AOX1 (aldehyde oxidase 1)
- AP1M2 (adaptor related protein complex 1 subunit mu 2)
- AP3D1 (adaptor related protein complex 3 subunit delta 1)
- APOBEC3G (apolipoprotein B mRNA editing enzyme catalytic subunit 3G)
- ARHGAP25 (Rho GTPase activating protein 25)
- ARHGEF17 (Rho guanine nucleotide exchange factor 17)
- ARID5B (AT-rich interaction domain 5B)
- ARL3 (ARF like GTPase 3)
- ASGR1 (asialoglycoprotein receptor 1)
- ATP6V0E1 (ATPase H+ transporting V0 subunit e1)
- B3GALT1 (beta-1,3-galactosyltransferase 1)
- BAMBI (BMP and activin membrane bound inhibitor)
- BCLAF1 (BCL2 associated transcription factor 1)
- BIN1 (bridging integrator 1)
- BLTP2 (bridge-like lipid transfer protein family member 2)
- BLZF1 (basic leucine zipper nuclear factor 1)
- BPHL (biphenyl hydrolase like)
- C1orf56 (chromosome 1 open reading frame 56)
- CA3 (carbonic anhydrase 3)
- CALY (calcyon neuron specific vesicular protein)
- CAPZB (capping actin protein of muscle Z-line subunit beta)
- CASP3 (caspase 3)
- CCNH (cyclin H)
- CCR2 (C-C motif chemokine receptor 2)
- CD28 (CD28 molecule)
- CD6 (CD6 molecule)
- CDK5RAP3 (CDK5 regulatory subunit associated protein 3)
- CDX1 (caudal type homeobox 1)
- CHMP1B (charged multivesicular body protein 1B)
- CISD1 (CDGSH iron sulfur domain 1)
- CLASRP (CLK4 associating serine/arginine rich protein)
- CLDN7 (claudin 7)
- CLIC2 (CLIC family member 2)
- CNPY2 (canopy FGF signaling regulator 2)
- COL6A1 (collagen type VI alpha 1 chain)
- CRB1 (crumbs cell polarity complex component 1)
- CTRL (chymotrypsin like)
- CYFIP2 (cytoplasmic FMR1 interacting protein 2)
- DAXX (death domain associated protein)
- DDX3X (DEAD-box helicase 3 X-linked)
- DMAC2L (distal membrane arm assembly component 2 like)
- DOK4 (docking protein 4)
- ELF5 (E74 like ETS transcription factor 5)
- EPHB1 (EPH receptor B1)
- FAM149B1 (family with sequence similarity 149 member B1)
- FAT1 (FAT atypical cadherin 1)
- FDFT1 (farnesyl-diphosphate farnesyltransferase 1)
- FGA (fibrinogen alpha chain)
- FHL2 (four and a half LIM domains 2)
- FKBP1A (FKBP prolyl isomerase 1A)
- GABRR2 (gamma-aminobutyric acid type A receptor subunit rho2)
- GAL (galanin and GMAP prepropeptide)
- GAPDH (glyceraldehyde-3-phosphate dehydrogenase)
- GATA3 (GATA binding protein 3)
- GET1 (guided entry of tail-anchored proteins factor 1)
- GNPDA1 (glucosamine-6-phosphate deaminase 1)
- HAX1 (HCLS1 associated protein X-1)
- HFE (homeostatic iron regulator)
- HHLA1 (HHLA1 neighbor of OC90)
- HLA-DMA (major histocompatibility complex, class II, DM alpha)
- IL13RA1 (interleukin 13 receptor subunit alpha 1)
- JMJD6 (jumonji domain containing 6, arginine demethylase and lysine hydroxylase)
- JPT2 (Jupiter microtubule associated homolog 2)
- KLHDC8A (kelch domain containing 8A)
- KNG1 (kininogen 1)
- KRT19P2 (keratin 19 pseudogene 2)
- KRT4 (keratin 4)
- LINC01565 (long independently transcribed non-coding RNA 1565)
- LMX1B (LIM homeobox transcription factor 1 beta)
- LOC100506162
- LPCAT4 (lysophosphatidylcholine acyltransferase 4)
- LYRM1 (LYR motif containing 1)
- MAPKAPK2 (MAPK activated protein kinase 2)
- MST1R (macrophage stimulating 1 receptor)
- NOC2L (NOC2 like nucleolar associated transcriptional repressor)
- NUS1P3 (NUS1 pseudogene 3)
- NUSAP1 (nucleolar and spindle associated protein 1)
- PCM1 (pericentriolar material 1)
- PGM5 (phosphoglucomutase 5)
- PPIA (peptidylprolyl isomerase A)
- PTPN1 (protein tyrosine phosphatase non-receptor type 1)
- PTPRF (protein tyrosine phosphatase receptor type F)
- RAC2 (Rac family small GTPase 2)
- RECK (reversion inducing cysteine rich protein with kazal motifs)
- RFX5 (regulatory factor X5)
- RPAP1 (RNA polymerase II associated protein 1)
- SH3BP5 (SH3 domain binding protein 5)
- SMNDC1 (survival motor neuron domain containing 1)
- TCERG1 (transcription elongation regulator 1)
- TIMP3 (TIMP metallopeptidase inhibitor 3)
- TMCO1 (transmembrane and coiled-coil domains 1)
- TMPRSS3 (transmembrane serine protease 3)
- TP53BP1 (tumor protein p53 binding protein 1)
- TPI1 (triosephosphate isomerase 1)
- WASF3 (WASP family member 3)
- ZNF395 (zinc finger protein 395)
- ZNF783 (zinc finger protein 783)
- ZNF79 (zinc finger protein 79)
- ZNHIT2 (zinc finger HIT-type containing 2)
- ZNHIT3 (zinc finger HIT-type containing 3)
- ZNHIT6 (zinc finger HIT-type containing 6)
